Organism: Homo sapiens
Source: Enrichr library LINCS L1000 Chem Pert
Set type: genes differentially expressed after treatment with a drug or compound
Resource: https://clue.io/

Up-regulated or higher (116):
- ZNF492 (zinc finger protein 492)
- ENPP1 (ectonucleotide pyrophosphatase/phosphodiesterase 1)
- JMJD7 (jumonji domain containing 7)
- IGFBP1 (insulin like growth factor binding protein 1)
- CALHM2 (calcium homeostasis modulator family member 2)
- ZNF451 (zinc finger protein 451)
- TXNRD1 (thioredoxin reductase 1)
- PGGT1B (protein geranylgeranyltransferase type I subunit beta)
- HUNK (hormonally up-regulated Neu-associated kinase)
- CDC14B (cell division cycle 14B)
- NUBP2 (NUBP iron-sulfur cluster assembly factor 2, cytosolic)
- RTN3 (reticulon 3)
- DBI (diazepam binding inhibitor, acyl-CoA binding protein)
- ATXN2L (ataxin 2 like)
- COL10A1 (collagen type X alpha 1 chain)
- SLC25A13 (solute carrier family 25 member 13)
- IFT122 (intraflagellar transport 122)
- NAXD (NAD(P)HX dehydratase)
- KCNK5 (potassium two pore domain channel subfamily K member 5)
- CCHCR1 (coiled-coil alpha-helical rod protein 1)
- NCR3 (natural cytotoxicity triggering receptor 3)
- ANKRA2 (ankyrin repeat family A member 2)
- THY1 (Thy-1 cell surface antigen)
- ACO2 (aconitase 2)
- TALDO1 (transaldolase 1)
- SOS2 (SOS Ras/Rho guanine nucleotide exchange factor 2)
- PLCE1 (phospholipase C epsilon 1)
- APMAP (adipocyte plasma membrane associated protein)
- COPZ2 (coat protein complex I subunit zeta 2)
- JPT2 (Jupiter microtubule associated homolog 2)
- KCNMA1 (potassium calcium-activated channel subfamily M alpha 1)
- MAPK1IP1L (mitogen-activated protein kinase 1 interacting protein 1 like)
- PTN (pleiotrophin)
- NPRL3 (NPR3 like, GATOR1 complex subunit)
- AURKA (aurora kinase A)
- TBC1D1 (TBC1 domain family member 1)
- EXT1 (exostosin glycosyltransferase 1)
- NBR1 (NBR1 autophagy cargo receptor)
- MPZL1 (myelin protein zero like 1)
- ITCH (itchy E3 ubiquitin protein ligase)
- GYS1 (glycogen synthase 1)
- KRT10 (keratin 10)
- OR10J1 (olfactory receptor family 10 subfamily J member 1)
- DNMT1 (DNA methyltransferase 1)
- TMEM230 (transmembrane protein 230)
- PDGFRA (platelet derived growth factor receptor alpha)
- PHKA1 (phosphorylase kinase regulatory subunit alpha 1)
- FBXO7 (F-box protein 7)
- NR3C1 (nuclear receptor subfamily 3 group C member 1)
- PRPF18 (pre-mRNA processing factor 18)
- MLEC (malectin)
- AP1S1 (adaptor related protein complex 1 subunit sigma 1)
- COIL (coilin)
- CD63 (CD63 molecule)
- SRCAP (Snf2 related CREBBP activator protein)
- ALPK1 (alpha kinase 1)
- KRIT1 (KRIT1 ankyrin repeat containing)
- CPD (carboxypeptidase D)
- P2RY2 (purinergic receptor P2Y2)
- IDUA (alpha-L-iduronidase)
- L1CAM (L1 cell adhesion molecule)
- C1orf35 (chromosome 1 open reading frame 35)
- RREB1 (ras responsive element binding protein 1)
- BTF3P11 (basic transcription factor 3 pseudogene 11)
- OPRPN (opiorphin prepropeptide)
- MEIS3P1 (Meis homeobox 3 pseudogene 1)
- CHPF2 (chondroitin polymerizing factor 2)
- ITM2B (integral membrane protein 2B)
- ZKSCAN4 (zinc finger with KRAB and SCAN domains 4)
- MAB21L1 (mab-21 like 1)
- MZF1 (myeloid zinc finger 1)
- ASMTL (acetylserotonin O-methyltransferase like)
- TSKU (tsukushi, small leucine rich proteoglycan)
- TAPBPL (TAP binding protein like)
- CHAC1 (ChaC glutathione specific gamma-glutamylcyclotransferase 1)
- AFF1 (ALF transcription elongation factor 1)
- LOX (lysyl oxidase)
- COPS7B (COP9 signalosome subunit 7B)
- AK2 (adenylate kinase 2)
- YME1L1 (YME1 like 1 ATPase)
- KIF18B (kinesin family member 18B)
- CEP76 (centrosomal protein 76)
- TANC2 (tetratricopeptide repeat, ankyrin repeat and coiled-coil containing 2)
- TCF3 (transcription factor 3)
- PCLAF (PCNA clamp associated factor)
- APOE (apolipoprotein E)
- NRTN (neurturin)
- MKKS (MKKS centrosomal shuttling protein)
- EXOSC4 (exosome component 4)
- LGR5 (leucine rich repeat containing G protein-coupled receptor 5)
- CPN2 (carboxypeptidase N subunit 2)
- PATJ (PATJ crumbs cell polarity complex component)
- HUS1 (HUS1 checkpoint clamp component)
- UBR7 (ubiquitin protein ligase E3 component n-recognin 7)
- KRT6A (keratin 6A)
- PDE4DIP (phosphodiesterase 4D interacting protein)
- ZBTB24 (zinc finger and BTB domain containing 24)
- PGAM1 (phosphoglycerate mutase 1)
- COPS8 (COP9 signalosome subunit 8)
- CLIP1 (CAP-Gly domain containing linker protein 1)
- KDM4A (lysine demethylase 4A)
- HLA-DRA (major histocompatibility complex, class II, DR alpha)
- PTMA (prothymosin alpha)
- NRSN2 (neurensin 2)
- KAZALD1 (Kazal type serine peptidase inhibitor domain 1)
- USP15 (ubiquitin specific peptidase 15)
- FXYD5 (FXYD domain containing ion transport regulator 5)
- CDC14A (cell division cycle 14A)
- DNAAF11 (dynein axonemal assembly factor 11)
- COLGALT2 (collagen beta(1-O)galactosyltransferase 2)
- NUDT9 (nudix hydrolase 9)
- GATA2 (GATA binding protein 2)
- ALOX5AP (arachidonate 5-lipoxygenase activating protein)
- AASS (aminoadipate-semialdehyde synthase)
- ATF1 (activating transcription factor 1)
- FGFR4 (fibroblast growth factor receptor 4)

Down-regulated or lower (136):
AAK1, ABAT, ABCA1, ABCC3, ABHD5, ABO, ACKR4, ACTB, ACTL8, ACTR2, ADGRB3, ADK, ADNP, AJAP1, AKR7A3, ALB, ALDH7A1, AMPD1, AMPD2, AMT, AMZ2, ANK3, APIP, ARHGAP15, ARHGEF12,
ARMC8, ATP5MG, ATP5MJ, BABAM2, BMP4, BMP8B, BOP1, BTG3, CACNA1C, CALML5, CAMK2B, CAPN1, CASP2, CAT, CCND2, CD24, CD68, CENPE, COL1A1, CRHR1, CRHR2, CSF1, CSH1, CSNK1A1, CSNK1E,
CSNK1G1, CSTF1, CX3CR1, CYB5R4, DAO, DBI, DCTN5, DDX3X, DHRS2, DLGAP4, DNTTIP2, DOHH, DOK4, DRG1, DSCR4, EBNA1BP2, EDNRB, EEA1, EFCAB14, EFNA4, EGR1, EGR4, EIF4B, ERLIN2, ETFB,
FDFT1, FERMT2, FGFR2, FN1, FOXD2, FPR3, GABRA2, GAPDH, GATA3, GLP1R, GNAI2, GNAT1, GPX1, GRIN1, H1-10, H3C8, HCG4B, HDLBP, HK2, HSD17B12, HSPB1, ICMT, IDH2, IL4R, JUN,
KCNF1, KDSR, LMF2, MSRA, MVB12B, NPC1, NPHS1, NPHS2, NPM1, NPM3, NRAS, NUP62, PIP4K2B, PPARG, PPIG, PPP1R16B, PRB1, PTK2B, SLITRK2, SMARCC1, SMNDC1, SPATA6L, STX1A, TESK1, TFDP1,
TIAM1, TSLIG2, TSR3, UFM1, VPS28, WIPI1, ZNF79, ZSCAN12, ZSCAN16, ZYX, ZZEF1

Gene list: CPC006 THP1 6H-BRD-A36630025-0.35
